Organism: Homo sapiens
Source: Enrichr library LINCS L1000 Chem Pert
Set type: genes differentially expressed after treatment with a drug or compound
Resource: https://clue.io/

Up-regulated or higher (19):
- VAT1 (vesicle amine transport 1)
- HLTF (helicase like transcription factor)
- BECN1 (beclin 1)
- DPT (dermatopontin)
- APOOL (apolipoprotein O like)
- BBX (BBX high mobility group box domain containing)
- CHN1 (chimerin 1)
- TLE1 (TLE family member 1, transcriptional corepressor)
- CMAS (cytidine monophosphate N-acetylneuraminic acid synthetase)
- HLF (HLF transcription factor, PAR bZIP family member)
- ARFIP2 (ARF interacting protein 2)
- DSCR4 (Down syndrome critical region 4)
- AMPD1 (adenosine monophosphate deaminase 1)
- GJB5 (gap junction protein beta 5)
- ASCC3 (activating signal cointegrator 1 complex subunit 3)
- DNAJC4 (DnaJ heat shock protein family (Hsp40) member C4)
- DHRS2 (dehydrogenase/reductase 2)
- DPY19L2P2 (DPY19L2 pseudogene 2)
- CCDC81 (coiled-coil domain containing 81)

Down-regulated or lower (14):
- ATXN7L1 (ataxin 7 like 1)
- ATP6V0E1 (ATPase H+ transporting V0 subunit e1)
- NHLRC2 (NHL repeat containing 2)
- PCBD1 (pterin-4 alpha-carbinolamine dehydratase 1)
- SNHG20 (small nucleolar RNA host gene 20)
- ZXDB (zinc finger X-linked duplicated B)
- SERPINA6 (serpin family A member 6)
- SULT1E1 (sulfotransferase family 1E member 1)
- RENBP (renin binding protein)
- ZWINT (ZW10 interacting kinetochore protein)
- HNRNPA3 (heterogeneous nuclear ribonucleoprotein A3)
- SERPINE1 (serpin family E member 1)
- IL1R1 (interleukin 1 receptor type 1)
- KAZN (kazrin, periplakin interacting protein)

Gene set: CPD001 MCF7 6H-fenspiride hydrochloride-10.0
